Gene list: Chloroxylenol
Species: Homo sapiens
Database: Enrichr library LINCS L1000 Chem Pert Consensus Sigs
Set type: genes differentially expressed after treatment with a drug or compound
Resource: https://maayanlab.cloud/sigcom-lincs/#/Download

Up-regulated or higher (249):
ABCC4, ABLIM1, ACSL5, ADAMTS1, ADGRL2, ADIRF, AHNAK2, AIFM1, ALDH1A3, AMACR, AMOTL2, ANKRD27, APOBEC3B, APOL1, ASPN, ATIC, BBOX1, C3, CA12, CAVIN3, CCL5, CCN3, CCND1, CCNG1, CD93,
CDH1, CDH6, CDK2, CFB, CHD7, CHN2, CHST15, CILP, CLDN10, CLDN3, CLIC5, CLTB, COBLL1, COL11A1, COL16A1, COL1A1, COL3A1, COL5A1, COL5A2, CPA3, CPB1, CREB3L1, CRISP3, CRISPLD2, CSE1L,
CSF2RB, CTNND1, CUTA, CX3CR1, CXCL10, CXCL14, DBN1, DIPK1A, DLK1, DMD, DNAJC6, DOK5, DTX4, ECPAS, EGFL6, EIF1AY, EIF5A, ENPEP, EPB41L3, ESR1, FANCL, FAP, FBL, FBLN1, FGF13,
FHOD3, FLOT1, FNBP1, FOLR1, FXYD3, FYCO1, GALNT2, GATA2, GBP1, GLA, GZMA, GZMB, GZMH, HERC6, HLA-DQA1, HOMER2, HSP90AB1, HSPA12A, HSPA4, HSPB8, IDO1, IFI27, IFI6, IFIH1, IFIT1,
IFIT3, IFITM1, IFITM2, IFITM3, IGF1, IGFBP6, IL1RN, IL20RA, IL32, IMPDH2, INPP4B, ISG15, ITGA4, JCHAIN, JUP, KANK1, KCNJ15, KCNJ2, KCNS3, KDM5D, KLK6, KLK7, KRT14, KRT16, KRT17,
KRT18, KRT19, KRT23, KRT5, KRT6A, KRT6B, KRT7, LCN2, LGALS3BP, LRPPRC, LRRC15, LRRC17, LTA4H, LUM, LYPD1, MAP4K4, MARCKS, MCAM, MEIS1, MMP7, MMP9, MSH2, MSH6, MSLN, MTCL1,
MUC16, MX1, MX2, MXRA5, MYCL, MYL6B, MYOF, NGRN, NINJ2, NKG7, NUP133, OAS2, OAS3, OSBPL10, P2RY14, PDGFD, PDGFRL, PDLIM1, PDLIM3, PDZK1IP1, PFKM, PI3, PIK3CD, PIP, PLAT,
PLIN2, PLN, PLXNC1, PNOC, PPBP, PPL, PRDX2, PRF1, PRKCI, PSIP1, PTK2, PTPRD, RAI2, RAP2B, RASGRP1, RBM15B, RBPMS, RCAN2, REEP1, RGS5, RSAD2, RTN2, RTP4, S100A8, S100A9,
SCGB1D2, SCGB2A1, SCGB2A2, SCNN1A, SERPINA1, SFN, SFRP4, SH3BP4, SLC17A1, SLC34A2, SLC38A10, SLC38A2, SLC39A8, SLC44A4, SNCA, SORL1, SOX17, SPEN, SPON1, ST6GAL1, ST6GALNAC5, SV2C, SVIL, TACSTD2, TAP1,
TARDBP, TENM4, THY1, TLE4, TLK2, TMEM35A, TMEM97, TNFAIP6, TNFSF10, TNNC1, TRIM29, TRIP6, TSLIG3A, TUBB2A, TUBB3, TUBB4B, UCP2, VCAN, VCL, WT1, XCL1, ZBED2, ZC3H4, ZEB2

Down-regulated or lower (245):
GNAI2 CAPZA2 MPC2 PKD1 TMSB15A RNASE1 YIPF5 TIMP4 TM4SF5 CMC2 C1QA PHYH BEX1 MED28 CAV1 FOXD1 MGLL CNIH1 HLA-DMB TCEAL9 CES2 NOL3 HOMER1 MUC5AC SDC2
GDE1 FBP1 CDH17 CHIC2 SAP30 CHCHD2 GRB14 HPCAL1 LY96 GLOD4 WIF1 PTPRZ1 SLC25A24 CFD HIRA PDE2A BZW1 PDGFC CD55 COMT KLF9 SCRG1 CLASRP GPR37 SNX2
SLC6A15 CD34 CPVL MYC BET1 FKBP14 RAB5IF CRIP1 MOB4 CBR1 FCGBP IRS2 EIF1B PDK4 CTDSP2 PHKA1 YBX3 HSPA13 FABP7 APOC1 MAOA IDI1 MRPS33 CITED1 HNMT
APPL2 DUSP4 LYRM2 STC2 ADAT1 LMO4 C1QL1 RAD23B PTP4A1 F3 BAALC HERPUD1 ASL CGGBP1 TM2D1 GOLM1 HDGFL3 ARL4A CR2 TCIRG1 ADIPOQ OAT IFT20 PLPP3 ARHGEF2
LAMTOR5 GCNT3 GSTT1 FZD6 PLAC8 TMEM14B ABCC3 HSBP1 ATP5F1E SCAMP1 SLC7A7 CHMP5 RNFT1 ZNF331 IL13RA2 RARRES1 GSTA1 BRD4 CXCL13 GTPBP8 STAG3 IGFBP3 SPINK2 ASPH VEGFA
ZBTB35 TM4SF4 DDIT3 ARL5A PTPRF SRPX MGST3 RETREG1 MALL NAV2 ROPN1B TFAP2A ENY2 GGA2 G6PD CTSA CIDEC KAT6A BCL3 APOE DDIT4 ALDH2 SRGN FKBP5 TWF2
FCMR G0S2 CAV2 CHAC1 F5 PTGS2 MLF1 ITPR1 NRN1 C1QB RALGDS CHPT1 ZNF226 PDE8B TAGLN2 BTG1 CABIN1 SELENOT COMMD10 TMEM50B EXT1 KIF14 NFIB SLC7A11 SH3TC1
GUSB GPX3 CSGALNACT1 HSD17B2 F12 TENT5A TGDS GABPB1 SAV1 GRAMD1B FDX1 HEY1 RXYLT1 MPC1 ARNT2 TF NDRG2 RGCC GABARAPL2 GOLGA8A POLR2K HLA-DMA RBP4 SNX13 SLC4A4
TFF1 ATP1B3 CD58 GTF2A2 DNAJB9 CA2 DPY19L1 PLA2G4A CLDN7 NTRK2 TBC1D15 MT3 NMB PRAME ANO1 CYBRD1 ADAM15 MAGOH MYCBP TFPI2 ABCG1 SULT1A1 EPS8 SPTSSA ALDH1A1
HLA-DPA1 COXFA4 APOD GALNT12 PRSS21 NUPR1 CALU UFD1 NDFIP1 PCDH9 MT1M AKR1B10 SH3BGRL3 ACO1 CD52 EDN3 CLEC3B PPP2R3C LGMN TPD52L1
